Set: CPC006 WSUDLCL2 6H-ursolic acid-70.07
Species: Homo sapiens
Database: Enrichr library LINCS L1000 Chem Pert
Set type: genes differentially expressed after treatment with a drug or compound
Resource: https://clue.io/

Up-regulated or higher (94):
CDK5R1, ATP6V0E1, CHD7, NR2E3, LAMB4, CLU, DNMT1, ATP6V0A1, WWC2, ARID3B, ZXDB, IRF5, RREB1, CD3E, NR2F6, FSD1, CAPRIN1, CDK13, MPP3, DYNLT3, HSPA13, L3MBTL1, RAB27A, CDHR1, TAF1D,
NR0B2, FERMT2, MAP7D3, WBP1L, CLOCK, LOX, ATG12, MAP2K2, TMT1A, CUL4B, DUSP14, LAMA2, NR0B1, CHAC1, ATXN2L, PLD1, MIA2, IL13RA1, CALU, MRM2, PREPL, KCND3, DECR2, GABBR2, XK,
CCDC92, CEP76, ARFGAP1, CEP68, AMIGO2, AURKA, ADCY2, CYP2A6, CLTA, SNAP25, AASS, OPRM1, CALY, DIAPH1, HUS1, ADAM28, GNAO1, ANK1, KRIT1, DDB2, CRELD2, PTPRC, AGPAT1, ZXDC, DSN1,
CDH3, IL22RA1, LOC100505960, ENSA, BOP1, L1CAM, DCAF11, ALDH6A1, ADAM23, ADAMTS7, LSM14A, APOA1, ATP6V0A2, ATIC, GM2A, ANKMY1, CCNB1, SLC26A1, KNL1

Down-regulated or lower (59):
ADAMTS2, AHNAK, ARHGAP35, ATP6V1E1, B3GALT2, BAHCC1, CCHCR1, CCL11, CD86, CDC14B, CEP57, CHAT, CHRNA3, CPNE6, CPOX, CYP2A7, DDX18, DDX6, DIPK2B, EFCAB14, FFAR2, FN1, GATA3, GMDS, GOSR2,
GPX3, GRIN1, HEATR1, HOXA11, HSPH1, HYOU1, IDS, IKBKB, ITGB3, KCNA10, KIF1B, LEPR, MACF1, MELK, NPEPL1, NQO2, PDE6G, PDIA3, PI3, PKLR, PPP1R12B, PPP2R5B, RAB11FIP2, REEP4, RREB1,
SFI1, SFN, SLC25A4, SSBP2, SZRD1, TAF4, TSPAN4, TXNRD1, XYLB
